# NKRF

Organism: Homo sapiens
Source: Harmonizome dataset LINCS L1000 CMAP CRISPR Knockout Consensus Signatures
Set type: gene perturbation
Association: gene-gene associations by differential expression of gene A following perturbation of gene B
Measurement: gene expression by L1000 assay

NFKB repressing factor. This gene encodes a transcriptional repressor that interacts with specific negative regulatory elements to mediate transcriptional repression of certain nuclear factor kappa B responsive genes. The protein localizes predominantly to the nucleolus with a small fraction found in the nucleoplasm and cytoplasm. Alternate splicing results in multiple transcript variants. [provided by RefSeq, Mar 2010] (NCBI Entrez Gene Database, 55922)

Increased expression (250):
S100A8, HBB, FABP7, CHI3L1, SLC5A6, LTF, EIF1AY, FOLR1, RPS4Y1, NIBAN1, NRN1, JCHAIN, METRN, CYP4B1, TMEM158, ADAT1, PCOLCE2, SCN3A, PDE4B, ALCAM, CASP10, CEP15, S100A9, GGH, PTPRZ1,
PROM1, GPM6A, PLIN2, TFDP2, HDAC9, KDM5D, IGFBP2, SELENBP1, GYPC, VTCN1, JPT2, FABP6, OAT, PUF60, HILPDA, KRT15, FAR2, ARNT2, RNASE2, DNAJA3, MS4A3, SLC3A1, LY96, CD200, DEPP1,
ZIC1, GAP43, CA12, CNN3, RNASE1, TNFSF10, LGALS13, HBD, GET1, CFI, KRT19, HTRA1, KMO, OLFM4, NES, ALOX5AP, CLC, KRCC1, SV2A, SNX10, CEMIP, MMP8, IL13RA2, DOK5, FCER1A,
PTGS2, LITAF, GPX3, ANXA1, ZEB1, BEX3, RAB13, GFAP, TMEM14B, MYB, CSTA, PADI2, CRABP1, ALDH5A1, NRCAM, IDH2, PLPPR1, MINPP1, HSPA13, GRB7, ZBTB18, NUSAP1, NMU, RNASE6, DEFA5,
FCGBP, FABP1, PCK1, TPST2, PDP1, DEFB1, AQP3, EVI2A, B3GNT2, ID4, GSPT2, BMP7, EAPP, CDH3, PTPRO, PLEKHF2, UCHL1, DDX3Y, MGAM, SLC6A8, CD40, IFT57, C1orf115, COX7A2L, HCRT,
RSL24D1, MME, RAB33A, RCAN1, GARS1, ARMCX1, RRS1, SORBS2, FEZ1, GBE1, DCT, BCL11A, PRAME, RPS17, PITX3, LYVE1, AK4, MYBL1, CHI3L2, CLCN3, CD300A, RUBCNL, PLA2G4A, BCL2A1, ST3GAL6,
PPA2, RMDN1, SOX11, CTSS, ADM, VBP1, LEPR, OSTM1, NDUFB5, POLE2, PRKAR2B, CCNA2, C1orf54, TRMT2B, MCUR1, AZGP1, TXNDC9, HSD17B11, KANK1, MAD2L1, CIAO3, APOBEC3G, CRIP2, PRIM1, ADSS2,
KLK5, CRYAB, CHMP5, CNR1, PEA15, SLC35A3, FAM234B, AKT3, RBX1, NMB, PRG2, HLA-DOB, CD59, SPTSSA, RNASE3, DEFA4, CRK, RND3, TMX1, RMND1, ALDH7A1, CA2, CDKAL1, ADAM9, UGP2,
DHX40, SLC4A4, PDE8B, IL33, ORC1, SMYD2, HMBS, EFHC2, ADD2, PDZK1IP1, CYB5A, CAV1, CEACAM8, PRR15L, ZFP36L2, KLRB1, HABP2, SLC25A14, GPR19, ORM1, HS2ST1, COMMD8, SOSTDC1, NDFIP1, FJX1,
CCNB1IP1, ZNF544, KLHDC3, MDFIC, AGPAT1, P4HA1, TSPAN7, GTF3A, OBSL1, SLC4A1, ARHGAP15, RPS5, PSMA6, DEFA6, SCD, CRYM, TEX30, TOR1A, PHACTR1, ATP2B4, BTF3P11, GPRC5B, CORO2B, YPEL5, IL7

Decreased expression (249):
MAP7, COL16A1, SRC, SMC1A, KRT17, HOXC6, NEAT1, SPINK1, XIC, MTUS1, CCN2, LGALS3BP, CDC20, COL5A2, MAFB, GCH1, LAMB1, TFF1, GOLGA8A, THBS4, IFI27, ISLR, HSPA1A, PNN, COL14A1,
OAS1, THBS1, EDNRA, MFAP4, CCL19, COL5A1, COMP, CDH11, COL15A1, DMTF1, S100P, MEIS1, SLIT2, RRBP1, USP7, COL6A3, SERPINA1, ACTA2, SPATS2L, PALLD, WDR7, TAGLN, KLC1, ANO1, CXCL14,
PCOLCE, TBX3, CRISPLD2, CHGB, CALCA, DICER1, PDGFRL, FBN2, COL1A1, PTGIS, LAMB3, COG7, PARP12, FBLN1, UBR4, EGR1, LAMA2, RAMP1, WASHC4, ANXA5, CTSC, AOPEP, STXBP2, COL10A1, SFRP4,
CXCL13, FBN1, PKD1P1, FBLN5, NBL1, OAS3, LAMC2, PEG3, TOX3, AKR1C2, CYP26B1, NFATC3, CLEC11A, LONP2, IGF1, MBD1, FLRT2, ZNF185, HMOX1, ACADVL, DST, S100A2, KDM6A, SKIC2, GAS1,
FN1, RGS5, SIRT3, DNAJC12, AKAP9, TCIM, SERPINF1, MUC5B, CALD1, TNFRSF10B, TGFB3, LOXL1, COL7A1, IRS1, TBC1D8, AGR2, SIX1, IL32, PNISR, SYT1, SIM2, AEBP1, NPIPA1, DYNC1H1, DDR2,
RUFY2, CGA, UPK1B, SERPINB5, CPNE1, COL4A5, BAZ2A, KRT14, ETS2, PLOD3, PITX1, DHRS2, NKTR, FNBP4, CSRP1, GZMB, AHNAK2, GOLM1, JAK1, DSP, TGM2, CEL, MEG3, MBL2, WSB1,
DPT, ENTPD4, CTSZ, ABCC3, SLC20A1, STK10, LDHA, ATP2A2, BCAR3, COL4A6, CCNL2, TJP2, PLXNA1, F13A1, RABAC1, ALDH1A2, OSR2, TRRAP, MLPH, TYMP, MLXIP, MFAP2, ASPN, TYK2, JMJD1C,
TNNC1, GNB2, DUSP7, RABGAP1L, ADGRG2, UTRN, EIF4G3, PAN2, RBM25, AMDHD2, SLC19A2, SMOX, MATN2, WARS1, FUBP1, SAMD9, RSRP1, SNRNP70, KRT16, LAMP5, NR4A1, ADRA2A, ISG15, AHR, MYRF,
ESRP2, CST3, NBPF10, HSPA6, PIAS3, SRSF11, ZDHHC11, H2BC12, MYH11, RIN2, GLT8D2, UBA1, BST2, PDE10A, DOCK9, AK1, DDX39A, REC8, TSC2, TIMP1, EVA1B, P3H1, HNRNPA1, CACNA1D, TCIRG1,
AKR1B10, SIDT2, VAMP1, IGF2BP3, TMEM176B, CPS1, HERC1, HDLBP, EXOSC10, SMCO4, VPS28, TFF3, LRRN3, MICAL1, SPRR2B, PLXNC1, TRPM4, DNAJB2, POLR2J, RBM6, PRKCZ, KANK2, PILRB, HNRNPDL

Link: https://ncbi.nlm.nih.gov/gene/55922
